NFE2L2 KO MOUSE GSE18344 CREEDSID GENE 1260
Mus musculus, Enrichr library TF Perturbations Followed by Expression

Study: GSE18344
Set type: genes differentially expressed after knockdown, knockout, mutation or overexpression of the named gene
Resource: http://www.ncbi.nlm.nih.gov/geo/

Up-regulated or higher (78):
Trim5, Tmem71, Shisa2, Ptprr, Ramp3, H2bc18, Hecw2, Clec1b, Angpt1, Ndel1, Dcaf17, Esm1, Cthrc1, A2m, Dis3, Pla1a, Fam199x, Bex4, Spdyaos, Kbtbd4, Dennd2c, Vgll3, Il12b, Mme, Aasdh,
Snord89, Plcxd3, Alas2, Meis2, Prmt8, Ccnb1ip1, Calcb, Pof1b, Tspan6, Pwwp3b, Adgrl3, Gja5, Fst, Rbm45, Sfxn4, Trim17, Vldlr, Ucp1, Ctse, Exd1, Gpr34, Rasl11a, Tspan3, Tasp1, Gulp1,
Arsk, Itgbl1, Pdgfra, Dcun1d4, Cfi, Gdpd3, Ubd, Cd8b1, Fgf7, Grp, Prex2, Mmp13, Pcdhb3, Gpc3, Ogn, Top2b, Sema3a, Lepr, Cd207, Adamts20, Prkg2, Spata7, Itm2a, Golt1b, Rnd3,
Gpbp1l1, Golm2, Ube2l6

Down-regulated or lower (402):
Aox1, Nkx2-1, Raver1, Gpx2, Tmem45b, R3hdm2, Ighg1, Dtx3, Igsf8, Lrfn4, Irf5, Tesk1, Cd99, Cep250, Plekho2, Rara, Adap1, Il21r, Col1a1, Cd79a, Kmt2b, Ggt1, Ube2o, Serpina10, Coq8b,
Blvrb, Mpp2, Hsf4, Ehmt2, Flt4, Slc27a2, Gzmk, Xaf1, Cuedc1, Plod3, Alpl, Ctdnep1, Cd19, Nfic, Csf2rb, Serpinh1, Smtn, Npr1, Pianp, Agpat1, B3gnt3, Slc25a1, Adora1, Tomm6, Unc93b1,
Tff2, Shc1, Mknk2, Comt, Slc39a4, Nherf2, Cblc, Bcam, Slc11a1, Sf3a2, Itga5, Marco, Reg3g, Cd79b, Tppp3, Krt80, Src, Pitpnm2, Pcgf2, Retn, Rnf128, Sncg, Ms4a1, Shank3, Scaf1,
Meis3, Pdk2, Foxj1, Nbl1, Ppp6r1, Gprc5a, Pdgfb, Cyth4, Ubald1, Alpk2, Bak1, Arl8a, Adgrg1, Git1, Ltbp4, Steap3, Tmem163, Areg, Dmpk, Maz, Gp2, Sbf1, Wbp2, Fbf1, Cox4i2,
Podxl2, Atf5, Rasip1, Aplnr, Atg9a, Cxcl5, Gpr137, Acsm1, Tst, Plin4, Smoc1, Igfbp2, Tead3, Lfng, Syvn1, Fabp7, Hs6st1, Man1b1, Mcoln3, Ttyh3, Vps72, Bri3, Acsf2, Cdh16, Gpr35,
Cdk18, Ltbr, Bcat2, Tnxb, Ring1, Them6, Spen, Numbl, Epn1, Mocs1, Ap2a1, Rbck1, Me1, Ppp1r37, Furin, Osgin1, Plekhg5, Serpine1, Wdtc1, Mapkapk2, Foxp4, Bpifa1, Capn1, Cebpb, Gpsm3,
Vamp2, Npl, Mafb, Bcr, Sema4d, Mmp15, Parvg, Pip5k1c, Plscr3, Cebpa, Vegfb, Fcmr, Abcd1, Sox13, Ncln, Sytl1, Irf7, Coro2b, Slc7a5, Hspb7, Cd22, Susd2, Padi4, Mark2, Lypd2,
Polr2a, Gjb2, Snai1, Hpcal4, Septin1, Jup, Zfp57, Sts, Smap2, Nqo1, Lipa, Klf2, Ctxn1, Aldh18a1, Adamtsl5, Rgs11, Hepacam, Socs3, Plppr2, Notch3, Derl3, Tbc1d22b, Hgs, Relb, Per1,
Myo18a, Eno2, Mink1, Cnot12, Mmp9, Clip2, Sp2, Dnase1l3, Lgals3bp, Gnai2, Hnf1b, Npepl1, Stac2, Kcnk2, Vars1, Ppp1r18, Irf2bp1, Hyou1, Pdlim4, Tmem184b, Cr2, Bbof1, Thnsl2, Ssbp4, Lbh,
Adipoq, Trim32, Nectin2, Igfbp4, Atp13a2, Ptpn23, Leng8, RNU7-1, Sprr1a, Cidec, Tmem231, Hvcn1, Iglc2, Fkbp8, Ncor2, Slc7a11, Cd37, Niban2, Cnn1, Ralgds, Arhgdia, Lrp5, Cic, Creb3l1, Ppard,
Adamts4, Arhgap10, Orm1, Cdc34, E2f4, Osm, Fetub, Rarg, Pkn1, Mrgprf, Pgd, Hmg20b, Zfp36, Cxcl13, Vps52, Lipg, Col15a1, Itga3, Clec4d, Man2b2, Mical2, Dok3, Ptgfrn, Cxxc5, Tmem106c,
Scnn1a, Ptms, Slc16a3, Pnliprp1, Thy1, Il36g, Ubap2, Tbc1d10c, Pou2af1, Ticam1, Tgfb1, Cdr2l, Tinagl1, Itln1, Dbp, Pltp, Togaram2, Ubl7, Midn, Rps6ka4, Sipa1, Cpa3, Fto, Sorbs3, Tle5,
Rac2, Cxcr5, Spi1, Cnpy3, Fam110a, Chd3, B3gnt7, Palm, Selenow, Atxn2l, Ccdc40, Gltp, Ssh3, Junb, Lpar3, Kctd17, Nr1d1, Acox2, Dpp9, Cfd, Spib, Triobp, Cwc22, Nfkbid, Nynrin,
Camsap3, Grk2, Amz1, Bcl3, Nnat, Ncdn, Zmiz2, Rbm38, Map3k11, Aoc3, Atp6v0a1, Map7d1, Il6, Ace, Anpep, Dgat2, Sh2b3, Klhdc8b, Ighg3, Sfn, Zc3h12a, Tbc1d13, Nfe2l2, Trim47, Igfbp3,
Arap1, Sod3, Dot1l, Reep6, Csk, Emilin2, Bpifb1, Shb, Pla2g4b, Selenon, Carm1, Ctdsp1, Hpn, Pglyrp1, Fbrs, Anxa11, Vat1, Slc25a23, Hspg2, Cited2, Adam15, Orm2, Samd4b, Trim3, Txnrd1,
Gdf15, Zbtb7b, Mrtfa, Cln6, Gstm2, Irf2, Map4k1, Cxcl17, Vasp, Fmnl1, Wdr83os, Mapre3, Anxa8, Adig, Pcdh1, Cyp26b1, Ubqln4, Jak3, Arhgap33, Mtch1, Ski, Gstm1, Scamp4, Chpf, Actn1,
Eif4ebp2, Hspb1
